DICER1_KO_GDS4504_585_mouse_bone marrow granulocyte-macrophage progenitors
Mus musculus (genes given as human orthologs), Harmonizome dataset GEO Signatures of Differentially Expressed Genes for Gene Perturbations

Study: GDS4504
Link: http://www.ncbi.nlm.nih.gov/geo/query/acc.cgi?acc=GDS4504
Set type: gene perturbation
Association: gene-gene associations by differential expression of gene A following perturbation of gene B
Measurement: gene expression by microarray

Increased expression (226):
NAA35, EBF2, SLC13A2, ENTPD4, GPR6, ARHGAP17, ZC3H10, PIGK, RPL27, ZSWIM1, LGI4, DEFB116, NR1I3, SLC43A1, HTATSF1, VAMP5, NDST1, KIF13B, ST6GALNAC4, AQP7, GPX4, ART1, TP53TG5, PABIR2, HOXB1,
HOXC8, NDUFS6, ARHGAP44, PRAM1, PIK3CD, FBXL4, LRRC52, HCFC2, NEB, KRT25, GLRA4, FIGLA, LSM10, SOWAHA, DNAJB13, AGPAT5, BUB3, IL1R2, ESAM, UQCR10, ASB14, UHRF1, PTGES3L, NPHP3, CDC42EP3,
CCDC126, GSN, RETREG2, TRIML1, TDP2, ADAD1, TINAG, FAM171A1, GZF1, GHDC, MAG, TEKT5, E2F3, DDN, SYCP1, EPC2, PIK3C3, HGFAC, ATP1B4, MGAT4C, CERKL, NDUFA7, CST9L, SLC27A5, RPE65,
ATP5PO, PCDHB1, DUSP1, IQCF5, ASB10, LKAAEAR1, GRHL3, IGFBP1, STAM2, LEMD2, AASS, RCC1L, EGFR, LYPD5, UBE2F, TAB2, MLLT1, KPNA7, CXCL3, FGL1, ACD, TRHDE, CES1, HTRA4, LARP1,
ADK, CCL3L3, RNF186, HESX1, MYEF2, NUDT16, ODAD4, CST11, RNF20, TMEM174, GGPS1, DLX5, RNF31, NEUROD6, LYZL1, PLA2G7, PGBD5, LOC100130301, CBFA2T3, EGR1, POC1A, ZNRF2, ABLIM3, DCDC2C, TMEM107,
RGS1, TUBA3E, FRRS1L, ST6GAL2, SERPINA7, VPS37D, MS4A3, PDZD9, C2CD3, PDCD2L, KLHL7, ZWILCH, N4BP2L2, TRIM40, PLCG2, ZFP2, RSPH1, DCST1, BICD2, ETF1, MPHOSPH10, FXR2, ZNF428, LTF, NPM1,
LCN2, TMED6, FCER1A, NYX, DRC12, PRUNE2, SYF2, HOXD10, MED13L, CCIN, PPP2R2A, PCSK1N, OR5D16, ST6GALNAC2, PIN1, NKX6-2, CABP7, MAX, DPH2, PTPRM, ATP6V1B2, SLC22A7, TBC1D15, TCEAL7, ATXN7L1,
CATSPERZ, PAX4, GRIN3B, EIF3J, MZT1, CNOT10, ELFN2, USP5, TPH2, FHDC1, ARHGAP36, VPS4B, SLC1A5, PCDHB11, ATF6B, CCDC146, VPS13C, RALGPS1, HTR3B, CHST9, FBXL21P, PIK3R4, ODAM, MRPL4, FOS,
TRPM1, PALD1, AIDA, PCDHB3, LRRC19, NT5C1B, GEMIN6, MKX, SPTSSB, GFER, OR4C3, RHPN2, GP6, ZBTB21, RIDA, SERBP1, PHF21B, RTCA, P3H3, MMP9, LRRC14, NRG3, MFSD6L, ZFP41, KCMF1,
JUN

Decreased expression (243):
CCR3, ZNF416, PRMT3, PRSS53, IQUB, TSKS, OR6A2, PDE1B, TYRP1, SLC31A2, PPARG, C2CD4B, LACTB, PA2G4, PSD2, CCDC81, FKBP4, TIE1, AMY2A, BLVRA, CLDN7, GABRQ, IRF6, THRAP3, SRP72,
DNAJC12, MAP3K5, PABPC5, TM4SF20, CLASP2, ACCSL, SLC45A1, UBE2QL1, SPMIP9, SMARCD3, LIPF, DENND3, NCMAP, PRR9, MED27, NFYB, NKX3-2, DNTTIP1, XIRP1, FGF17, NDRG3, MAK16, GOLIM4, UHMK1, SNX4,
EIPR1, MORN4, GDPD3, FXYD3, TIMP1, SUMO1, CALML3, FSCN3, ZCCHC17, MPHOSPH9, CBLN3, CDC20B, RPS9, LRP11, ZNF14, RIPPLY2, PEAR1, PLCXD3, G6PC2, RP9, SUGP2, SRPK1, ROBO2, EMILIN2, PLIN3,
SLC67A2, ZNF341, LCN8, KIF22, ZDHHC23, CCDC175, YME1L1, SSH3, RNF115, TRAF2, GDF10, SLITRK6, CTSG, HAGHL, FOXA3, GGT1, IDNK, PFKL, RPS23, PCBP4, HPDL, RAB42, B3GALNT1, ANKRD40, CD38,
SECTM1, LOC285423, NADSYN1, HIF3A, PLA2G12B, FCSK, GAREM2, CACNG8, NECTIN2, SIM1, COMMD4, UGT2A3, ONECUT2, MTERF4, PTDSS2, WIF1, WDR7, C1QA, FOXN2, SARNP, COL6A1, FARP1, SPARCL1, GJB2, HSD17B12,
MYL6, PNRC2, OR10J5, OOEP, QPCT, KIF2B, PTH2R, EXOSC3, NFIX, TMLHE, F3, ZNHIT1, DNAI3, SEC14L5, BTC, HOXD11, FAM111A, EAF2, PLEKHD1, TMEM87A, FAM124A, UBXN10, KRT4, CD5L, USP34,
HEPH, CADPS, ZDHHC20, CNDP1, SEPTIN12, TUBD1, NHLH2, BARHL2, TAB3, POLR2A, GOLT1B, TMED7, LMAN1L, PDE6C, COIL, GRK6, ARPC2, GPR87, CPNE9, NKX2-3, CERK, FGF20, RFC5, TFAM, TAF1A,
ADRB1, TPBG, ADAMDEC1, SRPX, PAH, HORMAD2, MDGA2, SRP68, NAALADL2, TNMD, IGF2BP3, KCNJ4, ZFP90, ABHD3, DIO1, SKP1, PAIP1, MTX2, CACNB4, H3C8, KCNV2, SRD5A2, CTSZ, LTBP2, ECEL1,
CCN5, ABCC8, PLAU, PDCL2, PTPN23, VCPIP1, ZNF597, DGKD, SNRPA1, ALDH1A2, CRABP2, MTPAP, TMPRSS13, LYAR, PPARGC1B, SMPD3, WASHC1, GNAI3, ADCY4, WNT11, QTMAN, PRP4K, KDELR3, WSCD2, XAF1,
YOD1, GLP1R, RPN2, AXDND1, HMX2, STARD13, SESN3, GPR35, TMEM151A, ABCA1, CALR, KIAA0319L, DDX3Y, MEPE, ABHD11, CRYM, KRT16, SFXN1
